Organism: Homo sapiens
Source: Harmonizome dataset LINCS L1000 CMAP Signatures of Differentially Expressed Genes for Small Molecules
Set type: small molecule perturbation
Association: gene-small molecule associations by differential expression of gene following small molecule perturbation
Measurement: gene expression by L1000 assay

Increased expression (108):
1060P11.3, ACE2, ALDH5A1, AMDHD2, ARHGEF2, ASNS, ASS1, ATF3, ATF4, BAG3, BEX1, BMP2, BTG1, BTG2, CACYBP, CAPN6, CCL2, CD44, CDKN1A, CEBPB, CHAC1, CHIC2, CLDN3, CLU, CTH,
CXCL2, CXCL3, CXCL8, DDIT3, DDIT4, DNAJB1, DNAJB4, DNAJB9, ETS1, FBP1, FHL2, FMO1, FOLR1, GABRP, GADD45A, GADD45B, GATA6, GATAD1, H1-2, H2AC6, H2BC12, H2BC12L, H2BC5, H2BC8, HERPUD1,
HMOX1, HNRNPH1, HSPA6, HSPB1, HSPH1, ICAM1, IER3, IER5, IFRD1, IL6, INHBE, JUN, KLF2, KLF4, KLF5, KLF6, KRT15, LGR5, MARS1, MAST4, MGP, MMP1, MYC, NEFL, NFIL3,
NFKBIA, NOTCH2NLA, NUPR1, PAPSS2, PCK2, PHLDA1, PIGA, PLK2, PMAIP1, PPP1R15A, PSAT1, PTGER4, RELB, RGS2, RND1, SELE, SFN, SLC2A3, SLC3A2, SLC7A11, STC2, TENT5A, TFF3, TGIF1, TNFAIP3,
TP53, TRIB3, VTCN1, WIF1, XBP1, XPOT, YARS1, ZFP36

Decreased expression (48):
MN1, ST18, LOXL2, CDC25B, PCNA, CLEC2B, GUCY1A1, ZFTA, POLR1D, CA12, RHOBTB3, ATP6V1D, FBXO21, RRAGD, RNF130, PSMA7, CYTL1, SDC2, PDLIM3, RBPMS, LBR, VOPP1, GNG11, HEY1, CD36,
CRIP2, B3GNT1, MGST2, CCNF, ELOVL6, CCNE2, AK4, SH3BP4, TBC1D4, CD200, GABRE, SEMA3F, TNFSF10, CCND1, SNN, TMEM45A, KANK2, SKAP2, RBP1, FBLN1, ASPH, TM9SF2, MREG

Gene set: BRD-K32896438_-666_A375_6.0_h_10.0_um
